# bisoprolol-5348

Organism: Homo sapiens
Source: Harmonizome dataset CMAP Signatures of Differentially Expressed Genes for Small Molecules
Set type: small molecule perturbation
Association: gene-small molecule associations by differential expression of gene following small molecule perturbation
Measurement: gene expression by microarray

Increased expression (98):
- DIS3 (DIS3 exosome endoribonuclease and 3'-5' exoribonuclease)
- SUPT6H (SPT6 homolog, histone chaperone and transcription elongation factor)
- SH3BP2 (SH3 domain binding protein 2)
- RIGI (RNA sensor RIG-I)
- IGFBP3 (insulin like growth factor binding protein 3)
- PDCD6 (programmed cell death 6)
- SPINK5 (serine peptidase inhibitor Kazal type 5)
- H1-5 (H1.5 linker histone, cluster member)
- TRIM25 (tripartite motif containing 25)
- BTBD7 (BTB domain containing 7)
- MPPE1 (metallophosphoesterase 1)
- RANBP3 (RAN binding protein 3)
- NEK1 (NIMA related kinase 1)
- GDPD5 (glycerophosphodiester phosphodiesterase domain containing 5)
- SCGB2A2 (secretoglobin family 2A member 2)
- DSC2 (desmocollin 2)
- IFI6 (interferon alpha inducible protein 6)
- VAC14 (VAC14 component of PIKFYVE complex)
- FBXW10B (F-box and WD repeat domain containing 10B)
- SOWAHC (sosondowah ankyrin repeat domain family member C)
- MLLT10 (MLLT10 histone lysine methyltransferase DOT1L cofactor)
- HMOX1 (heme oxygenase 1)
- ZER1 (zyg-11 related cell cycle regulator)
- HBS1L (HBS1 like translational GTPase)
- USP20 (ubiquitin specific peptidase 20)
- SP110 (SP110 nuclear body protein)
- SVIL (supervillin)
- APOC1 (apolipoprotein C1)
- PDPR (pyruvate dehydrogenase phosphatase regulatory subunit)
- SMR3A (submaxillary gland androgen regulated protein 3A)
- FHL1 (four and a half LIM domains 1)
- IPO8 (importin 8)
- MFAP3L (microfibril associated protein 3 like)
- HPS4 (HPS4 biogenesis of lysosomal organelles complex 3 subunit 2)
- TRAF2 (TNF receptor associated factor 2)
- PIN4 (peptidylprolyl cis/trans isomerase, NIMA-interacting 4)
- PARG (poly(ADP-ribose) glycohydrolase)
- G3BP2 (G3BP stress granule assembly factor 2)
- TTC33 (tetratricopeptide repeat domain 33)
- PIGL (phosphatidylinositol glycan anchor biosynthesis class L)
- OSMR (oncostatin M receptor)
- ARTN (artemin)
- NNAT (neuronatin)
- CCL27 (C-C motif chemokine ligand 27)
- NFATC3 (nuclear factor of activated T cells 3)
- FOSL2 (FOS like 2, AP-1 transcription factor subunit)
- ANKRD6 (ankyrin repeat domain 6)
- ZNF16 (zinc finger protein 16)
- GIT2 (GIT ArfGAP 2)
- RECQL5 (RecQ like helicase 5)
- KCNJ3 (potassium inwardly rectifying channel subfamily J member 3)
- KLK5 (kallikrein related peptidase 5)
- MAP4 (microtubule associated protein 4)
- IRF9 (interferon regulatory factor 9)
- DHX35 (DEAH-box helicase 35)
- PDAP1 (PDGFA associated protein 1)
- OASL (2'-5'-oligoadenylate synthetase like)
- HNMT (histamine N-methyltransferase)
- FZR1 (fizzy and cell division cycle 20 related 1)
- ATP6V1C1 (ATPase H+ transporting V1 subunit C1)
- EPOR (erythropoietin receptor)
- ARHGAP35 (Rho GTPase activating protein 35)
- GGA2 (golgi associated, gamma adaptin ear containing, ARF binding protein 2)
- S100A4 (S100 calcium binding protein A4)
- FAS (Fas cell surface death receptor)
- BICD1 (BICD cargo adaptor 1)
- IFIT1 (interferon induced protein with tetratricopeptide repeats 1)
- XAB2 (XPA binding protein 2)
- LYN (LYN proto-oncogene, Src family tyrosine kinase)
- BGLAP (bone gamma-carboxyglutamate protein)
- CEACAM6 (CEA cell adhesion molecule 6)
- NR1H2 (nuclear receptor subfamily 1 group H member 2)
- TP53I11 (tumor protein p53 inducible protein 11)
- PAWR (pro-apoptotic WT1 regulator)
- TAF9B (TATA-box binding protein associated factor 9b)
- CFLAR (CASP8 and FADD like apoptosis regulator)
- IFITM1 (interferon induced transmembrane protein 1)
- IFIT5 (interferon induced protein with tetratricopeptide repeats 5)
- RSU1 (Ras suppressor protein 1)
- ARL2BP (ARF like GTPase 2 binding protein)
- NLGN1 (neuroligin 1)
- PDCD2 (programmed cell death 2)
- NF2 (NF2, moesin-ezrin-radixin like (MERLIN) tumor suppressor)
- ZDHHC17 (zDHHC palmitoyltransferase 17)
- CREBZF (CREB/ATF bZIP transcription factor)
- VWA5A (von Willebrand factor A domain containing 5A)
- PPP4R4 (protein phosphatase 4 regulatory subunit 4)
- SERPINA1 (serpin family A member 1)
- APC (APC regulator of Wnt signaling pathway)
- SLC4A4 (solute carrier family 4 member 4)
- ZNF76 (zinc finger protein 76)
- MYCL (MYCL proto-oncogene, bHLH transcription factor)
- TOP3A (DNA topoisomerase III alpha)
- NAGLU (N-acetyl-alpha-glucosaminidase)
- MINDY3 (MINDY lysine 48 deubiquitinase 3)
- SPTLC2 (serine palmitoyltransferase long chain base subunit 2)
- NSD3 (nuclear receptor binding SET domain protein 3)
- EXD3 (exonuclease 3'-5' domain containing 3)

Decreased expression (98):
AAAS, ANKRD13C-DT, AXIN1, BAP1, CA5BP1, CAMKMT, CASP3, CBY1, CDT1, CIC, CLDN15, CNNM1, CRABP1, CTNNBIP1, ECHDC3, EDEM1, EGR3, ELOVL4, EPHA2, EVPL, FBXL15, FBXW7, FPGS, HOXC10, HSPA2,
IMPDH1, INTS11, KCNN4, KLC2, KLF11, LIG4, LIN7B, LINC00339, LOC257152, LRFN3, LYPD1, LYPLA2P1, MAP3K20, MAPKBP1, MEFV, MEIS1, MT1E, MYL12A, NAGPA, NBAS, NOCT, NPIPB3, NRGN, NRSN2, PGBD5,
PGPEP1, PIK3R2, PLCB3, PLEKHA1, PRPH, PTDSS2, PTPN6, PTPN9, PUS1, RAB3A, RAC3, RAD54L2, RAPGEFL1, RCBTB1, RPL26, RPS14P3, RSPH14, SCAMP4, SIL1, SIRAL2, SLC22A4, SLC25A23, SLC27A6, SOX3, SPIDR,
SPINK4, STAG3, STAG3L4, STK16, TAF15, TRPC4AP, TSSC4, TUBA3C, TUBA3D, TUBA4A, VPS37B, WARS2, WLS, XYLT2, ZFAND3, ZNF219, ZNF23, ZNF408, ZNF432, ZNF573, ZNF639, ZNF7, ZW10
